# (R)-Verapamil (hydrochloride)_HepG2/C3A

Organism: Homo sapiens
Source: Harmonizome dataset Tahoe Therapeutics Tahoe 100M Perturbation Atlas
Set type: drug perturbation
Association: gene-drug perturbation associations by differential expression of gene following drug perturbation
Measurement: gene expression by RNA-seq

(R)-Verapamil (hydrochloride) perturbation in HepG2/C3A cell line (Tahoe Therapeutics)

Increased expression (100):
- ERRFI1 (ERBB receptor feedback inhibitor 1)
- IGFBP1 (insulin like growth factor binding protein 1)
- SAMD4A (sterile alpha motif domain containing 4A)
- SVIL (supervillin)
- DSPP (dentin sialophosphoprotein)
- PLCB1 (phospholipase C beta 1)
- HIVEP2 (HIVEP zinc finger 2)
- MT2A (metallothionein 2A)
- PDLIM5 (PDZ and LIM domain 5)
- LRRTM4 (leucine rich repeat transmembrane neuronal 4)
- SPTBN1 (spectrin beta, non-erythrocytic 1)
- AGAP1 (ArfGAP with GTPase domain, ankyrin repeat and PH domain 1)
- APOB (apolipoprotein B)
- BCL2L1 (BCL2 like 1)
- NEDD4L (NEDD4 like E3 ubiquitin protein ligase)
- GBE1 (1,4-alpha-glucan branching enzyme 1)
- ABTB2 (ankyrin repeat and BTB domain containing 2)
- FAM107B (family with sequence similarity 107 member B)
- CRIM1 (cysteine rich transmembrane BMP regulator 1)
- DCBLD2 (discoidin, CUB and LCCL domain containing 2)
- NFAT5 (nuclear factor of activated T cells 5)
- TIMP1 (TIMP metallopeptidase inhibitor 1)
- EXT1 (exostosin glycosyltransferase 1)
- MACF1 (microtubule actin crosslinking factor 1)
- INTS6 (integrator complex subunit 6)
- CHST15 (carbohydrate sulfotransferase 15)
- EFNA1 (ephrin A1)
- CCL20 (C-C motif chemokine ligand 20)
- NDRG1 (N-myc downstream regulated 1)
- MBNL2 (muscleblind like splicing regulator 2)
- RPS4X (ribosomal protein S4 X-linked)
- DDIT4 (DNA damage inducible transcript 4)
- DHRS2 (dehydrogenase/reductase 2)
- CEMIP2 (cell migration inducing hyaluronidase 2)
- RPL23 (ribosomal protein L23)
- PLOD2 (procollagen-lysine,2-oxoglutarate 5-dioxygenase 2)
- LDHA (lactate dehydrogenase A)
- TNS1 (tensin 1)
- ANKRD1 (ankyrin repeat domain 1)
- CLIC4 (CLIC family member 4)
- ACSL3 (acyl-CoA synthetase long chain family member 3)
- SEPTIN9 (septin 9)
- ADARB1 (adenosine deaminase RNA specific B1)
- KLF6 (KLF transcription factor 6)
- FUS (FUS DNA/RNA binding protein)
- RAD51B (RAD51 paralog B)
- LPCAT1 (lysophosphatidylcholine acyltransferase 1)
- NIPBL (NIPBL cohesin loading factor)
- ITGA2 (integrin subunit alpha 2)
- TF (transferrin)
- CREBBP (CREB binding lysine acetyltransferase)
- ITPR2 (inositol 1,4,5-trisphosphate receptor type 2)
- PRELID2 (PRELI domain containing 2)
- NEDD9 (neural precursor cell expressed, developmentally down-regulated 9)
- A2M (alpha-2-macroglobulin)
- TLE4 (TLE family member 4, transcriptional corepressor)
- ATXN1 (ataxin 1)
- PTPRN2 (protein tyrosine phosphatase receptor type N2)
- MYO1E (myosin IE)
- PACSIN2 (protein kinase C and casein kinase substrate in neurons 2)
- SORBS1 (sorbin and SH3 domain containing 1)
- FLNB (filamin B)
- KIF21A (kinesin family member 21A)
- CTNNB1 (catenin beta 1)
- FOXP1 (forkhead box P1)
- KRT18 (keratin 18)
- ASAP2 (ArfGAP with SH3 domain, ankyrin repeat and PH domain 2)
- PRRC2C (proline rich coiled-coil 2C)
- ZBTB38 (zinc finger and BTB domain containing 38)
- FERMT2 (FERM domain containing kindlin 2)
- IGF2BP2 (insulin like growth factor 2 mRNA binding protein 2)
- SPATS2L (spermatogenesis associated serine rich 2 like)
- IQSEC1 (IQ motif and Sec7 domain ArfGEF 1)
- FBXL17 (F-box and leucine rich repeat protein 17)
- FLNA (filamin A)
- JAG1 (jagged canonical Notch ligand 1)
- ERN1 (endoplasmic reticulum to nucleus signaling 1)
- RPS12 (ribosomal protein S12)
- CLTC (clathrin heavy chain)
- ACTN1 (actinin alpha 1)
- USP34 (ubiquitin specific peptidase 34)
- PLEC (plectin)
- CRY1 (cryptochrome circadian regulator 1)
- SCD (stearoyl-CoA desaturase)
- RASA2 (RAS p21 protein activator 2)
- FOSB (FosB proto-oncogene, AP-1 transcription factor subunit)
- FHIP1A (FHF complex subunit HOOK interacting protein 1A)
- SERPINA5 (serpin family A member 5)
- BPTF (bromodomain PHD finger transcription factor)
- HSP90AB1 (heat shock protein 90 alpha family class B member 1)
- RPL11 (ribosomal protein L11)
- YWHAG (tyrosine 3-monooxygenase/tryptophan 5-monooxygenase activation protein gamma)
- JAK1 (Janus kinase 1)
- FN1 (fibronectin 1)
- EZR (ezrin)
- ENPP1 (ectonucleotide pyrophosphatase/phosphodiesterase 1)
- SPTAN1 (spectrin alpha, non-erythrocytic 1)
- SFTPA2 (surfactant protein A2)
- AFDN (afadin, adherens junction formation factor)
- TCIM (transcriptional and immune response regulator)

Decreased expression (100):
AKAP12, SERPINA1, C3, FNDC3B, SERPINE1, SERPINA3, HSP90B1, CP, VPS54, EML4, SLC38A2, ZMYND8, TPT1, PLIN2, STAT1, MAML2, APOA2, TPM4, ASPH, EGR1, GPC6, SESTD1, VCL, MSI2, OSMR,
HMGA1, SOX5, LYZ, EIF2AK2, GPAM, CAMK2N1, PERP, GDF15, RPS6, ATP1A4, GNB1, FERMT1, NPAS2, DLC1, RPL35A, BMPR2, RPLP1, PPP2R5E, RPS6KA3, PEG3, EHBP1, TFPI, HSP90AA1, LOC112694756, ITGAV,
ATP10A, CNOT2, NPR2, HSPA5, UBE2D2, GNAS, SCN9A, LRMDA, RIGI, RPLP0, ZNF644, MX2, TMEM51, PGK1, RBM39, PDGFB, RBM25, MBNL3, GMDS, ACSL4, MAP3K2, PDIA3, SLC38A1, ZFHX3, MARCKS,
DNAAF9, TMEM123, PARP14, WWC1, MDM2, MRTFA, ARHGAP18, GTF2IRD1, COBLL1, PRAG1, ATP1B1, CALD1, CYB5R3, LPGAT1, SOX4, ARPC2, TRIP12, TAX1BP1, DHRS3, KPNB1, COL27A1, RRBP1, PLSCR1, ARFGEF3, ID2
